Organism: Homo sapiens
Source: Harmonizome dataset GEO Signatures of Differentially Expressed Genes for Viral Infections
Set type: virus perturbation
Association: gene-virus associations by differential expression of gene following viral infection
Measurement: gene expression by microarray

Increased expression (300):
SLC16A14, DRP2, PCDHGA4, SLC6A18, SYNPR, DLX3, GBF1, DCP1A, USP9Y, SACK1A, SP8, CCDC110, MEP1B, FKBP15, A1CF, ZZEF1, CNTNAP2, TXN2, POLR3B, HEATR6, RAP1GAP2, PRR9, ZFP42, NMUR2, NKX3-2,
APEX2, CMTM3, ATP7A, CACNG5, SLC4A10, OR7G2, GLIPR1L2, SLC39A7, INO80E, POGK, RBM42, TLNRD1, FABP9, OXTR, PLAGL2, MGAT5B, HOXD3, SPINK8, B3GAT3, MTNR1A, KRTAP3-3, PSMB11, MTA2, CACNA1I, EFR3A,
KRT14, CENPC, KCTD16, UBR4, DENND1A, CCDC12, HSP90B1, GATA4, DNAJC11, ASB17, DARS1, OR13A1, PKD1L3, IL40, MARK2, FERD3L, NEUROD6, SATB2, ACTR5, NTN1, PDC, AMTN, MTO1, PMS1, ZFP37,
VPS16, DSG4, NDUFV3, APOA1, ANKRD34A, SPATA13, ZSWIM5, HTR1B, DPY19L3, ANKRD52, CRB1, ZCCHC4, PPFIA2, THEM5, THSD7B, RXFP3, CYP19A1, PEBP4, CDH18, TH, CACNG1, SPATA16, RAG2, TBX22, SF3B4,
MAF, MLLT1, PUF60, GPR150, KRT82, R3HDM1, TRPV5, ADD2, ATP1A3, OR8A1, RBM46, SARM1, CDK2AP2, EXOC4, MRPL41, GABRG1, ABCC5, PKD2L1, PRDM2, TFCP2, DSG1, VSTM2L, MGP, ANKRD53, MCAT,
SCN9A, FSIP2, CSNK2B, RCBTB1, OCA2, MEF2D, PHB1, ELMO3, TUB, INTS9, LHX5, C6orf118, MKLN1, GAK, GRM7, MAGEB1, CPA6, IFNAR2, PRR29, PLEKHA2, OR5W2, IL6ST, RAF1, UBE2QL1, HMX3,
CELA2A, TRIM5, ZNRF1, KCNJ6, MDK, SIRT7, SLC37A1, SLC12A1, SENP2, GPR75, IRF9, APOC4, POFUT2, ZFYVE19, OR4K5, TBL1X, IZUMO3, NR2E3, ATAT1, GNAL, SLC24A1, NPAS2, ZNF638, ZNF385A, ARL5C,
PATL2, SAG, CNOT4, OSTN, ASB9, HNRNPL, SHLD2, POLR3A, HM13, SAFB2, KIAA1614, RAP1GDS1, B4GALNT4, TEKTL1, RGS13, DRD5, GGT5, SLC5A2, RBM22, CCDC148, STK3, OR10G2, PLXNB2, PIWIL1, SH2D4B,
AQP6, PNLIP, ZNF445, GTF2H2, CCNL2, LIAT1, TAF1A, MYT1L, IFT56, PCDHB8, ELMO2, PTK7, SERPINA5, LRFN1, STK32B, MRPS18A, CDK13, GOLGA7, CRABP2, FABP6, CIC, CNIH4, CRTC2, PCDHGA1, PDZK1,
LGSN, SPZ1, CRKL, KLHL18, WDR64, ADAD2, MICAL2, STX6, OR2S2, DLX4, MTX1, TBX10, ZC3H18, DHDH, NPFFR2, OR1N2, SDR16C5, GPR12, ST6GALNAC1, SCGN, RNF17, CDC42SE2, RNMT, TAS2R1, IL9R,
FAM169A, PTCH2, IL31RA, XRCC2, KCNH8, PTPRJ, MAU2, C16orf86, LY6E, IGF2BP3, PXN, CPNE9, PTTG1IP, BMERB1, ZNF274, CYP2C8, PALM3, SPTLC1, FTSJ1, TMPRSS12, HOXC9, RABGEF1, AFAP1, CSTL1, PABIR1,
DPYS, GABRA2, NSG2, F2RL2, CCDC63, PCARE, RNF40, IGFBP1, PTP4A2, SAMD7, KDM6A, OR9Q2, FLYWCH1, RUVBL2, TAS2R4, ARR3, HNF1A, AP3D1, KCNS1, CCNK, TRAM1, GRM2, PTPN6, PPP3CB, OR6B1

Decreased expression (300):
CYLD, EMC4, TENM3, METTL14, RPGRIP1, SPOPL, AP4S1, RPL11, SDF2, SURF1, ZBTB49, PRDX4, PGM3, RPAP3, PCDHB1, NKX3-1, NME7, GJC2, ACP3, TSEN54, CDH8, TENM1, RASSF10, MRPS31, GGH,
LIN9, COP1, XK, PRDM15, USP53, RGS9BP, SLC25A40, SNRNP48, FANCL, ANGPTL1, C8orf34, NUBPL, TMEM60, NSA2, CDHR3, LCORL, CDYL, TDP2, ECI2, PATE2, MDH1B, ZNF326, EN1, TUBGCP6, CFAP100,
SMPD1, NME5, RALGAPB, FXR1, CNTN3, ARMC1, TRAPPC8, AIPL1, IL33R, CCDC126, LRMDA, MAD2L1BP, HOXD10, OR2T4, SRD5A1, ELF2, OR8J3, FHL5, EPHX4, AVPI1, CLBA1, USP24, MRPS6, RNF103, SLC22A2,
LAPTM4A, DQX1, DPM1, ODAD3, IL22RA2, PIGG, MZT1, MFN1, ELOC, EFCAB6, TRIM33, SLC25A42, KLHL27, FBXO41, FAM47E, ATG2B, IL20RA, KCNH7, MPHOSPH8, NPM1, ITGA10, GUF1, ONECUT2, RORB, NADSYN1,
FAR1, DSG2, DROSHA, UBE2W, RPF1, COMMD8, TEX2, PAX6, RWDD2A, TPD52L2, AIFM3, SDHD, LEMD3, PTPRN2, ST13, ZP2, USP22, NAA16, LOC100129520, AASDHPPT, SSX2IP, MOG, SPAG6, ANKAR, NUP133,
PDXK, USP47, ISL1, ACAA1, GPR27, KIF2B, GRIK1, SEPTIN2, MAPK1, PRMT9, SGSM3, GPR151, KCNV1, SH3YL1, CS, CTSV, OR52I2, EFHC2, ALG11, LENG9, LOC730159, HECTD2, ENPP1, KCNA4, CEP57L1,
RAB6A, DOCK3, CDC5L, TRPM5, DICER1, C11orf65, NUP85, PPEF1, MEI4, NLGN1, LIN7C, KCNQ4, XPA, DARS2, NDUFA9, YOD1, LDHC, WRN, CCDC106, RNF32, SLITRK1, MCOLN1, SUGT1, KERA, C4orf36,
NFRKB, SMARCAD1, CKAP5, VXN, PROS1, DCTN3, CHDH, ZNF367, HPS6, MTFR1, RPS13, CHST9, AMBN, OR51I1, SVOP, RNASEH2B, SFXN1, POLA1, SLITRK2, GRIA4, NPHP1, NAT2, LCA5L, BLTP3B, EGR3,
SDHAF3, DACH2, PPP1R42, RNPC3, DCUN1D1, RPL9, SPAST, TSSK2, DNAJB6, SIAH1, PIP4P1, SMARCE1, PIRT, PPAT, ACTL7B, DNAJB13, ADNP, RPL15, NRIP1, PKP2, MICOS13, KIAA0753, CBLN3, DMRT3, TMEM229A,
BCLAF3, PDZD4, SPCS1, KRTCAP2, LHX9, GRHL2, HBS1L, TEKT1, CTH, CACHD1, ADH4, GLRX3, CYP11B1, UBL4B, OR10V1, KLHDC10, CPT2, RPS6KC1, GNG5, CAPN8, ARL1, MSX2, GLRA2, LIG4, FBN2,
IL1RAPL2, GSTO1, BORCS6, BRWD3, AGBL2, DHRS4, SLC36A4, STK35, PANX3, TMEM134, GEMIN4, MRPL11, GGNBP2, CHMP7, OR5K1, OVCA2, BTN2A2, CASK, BMAL2, ZFP82, MRPS24, CNTNAP4, SLF1, MYO3A, HERC2,
OR7G3, WDR5B, FUT9, C1GALT1, PGBD5, IBSP, WFIKKN2, CBR4, RNF169, FSIP1, NCAM2, SUPT7L, AGR3, TOM1L1, IER3IP1, TMEM8B, BBS5, GNB1L, CEP43, UBE3C, SMU1, COL6A5, P3H4, TM2D3, IL34

Gene set: SARS-CoV MA15_Day2-PFU-10^5_None_GSE50000
Study: GSE50000
Link: http://www.ncbi.nlm.nih.gov/geo/query/acc.cgi?acc=GSE50000
